Gene set: Gallic acid_SW480
Species: Homo sapiens
Database: Harmonizome dataset Tahoe Therapeutics Tahoe 100M Perturbation Atlas
Description: Gallic acid perturbation in SW480 cell line (Tahoe Therapeutics)
Set type: drug perturbation
Association: gene-drug perturbation associations by differential expression of gene following drug perturbation
Measurement: gene expression by RNA-seq

Increased expression (100):
- NKD1 (NKD inhibitor of Wnt signaling pathway 1)
- ENO1 (enolase 1)
- AHNAK (AHNAK nucleoprotein)
- HSP90AA1 (heat shock protein 90 alpha family class A member 1)
- ACTG1 (actin gamma 1)
- EEF2 (eukaryotic translation elongation factor 2)
- HSP90AB1 (heat shock protein 90 alpha family class B member 1)
- LDHA (lactate dehydrogenase A)
- POTEF (POTE ankyrin domain family member F)
- SLC2A1 (solute carrier family 2 member 1)
- HNRNPA1 (heterogeneous nuclear ribonucleoprotein A1)
- EZR (ezrin)
- EIF4B (eukaryotic translation initiation factor 4B)
- PCBP2 (poly(rC) binding protein 2)
- HSPD1 (heat shock protein family D (Hsp60) member 1)
- DNAJC5 (DnaJ heat shock protein family (Hsp40) member C5)
- RPL4 (ribosomal protein L4)
- TNS3 (tensin 3)
- YAP1 (Yes1 associated transcriptional regulator)
- IPO7 (importin 7)
- ANXA2 (annexin A2)
- HSPA8 (heat shock protein family A (Hsp70) member 8)
- DST (dystonin)
- FAT1 (FAT atypical cadherin 1)
- ITGA6 (integrin subunit alpha 6)
- PTMA (prothymosin alpha)
- KRT18 (keratin 18)
- LOC102724023 (glutamine amidotransferase class 1 domain containing 3B)
- HNRNPU (heterogeneous nuclear ribonucleoprotein U)
- EIF4A1 (eukaryotic translation initiation factor 4A1)
- SPATA13 (spermatogenesis associated 13)
- PPP1R15A (protein phosphatase 1 regulatory subunit 15A)
- PGK1 (phosphoglycerate kinase 1)
- PLEC (plectin)
- PTPN14 (protein tyrosine phosphatase non-receptor type 14)
- ACTN1 (actinin alpha 1)
- YBX1 (Y-box binding protein 1)
- MYL6 (myosin light chain 6)
- HNRNPR (heterogeneous nuclear ribonucleoprotein R)
- MED13 (mediator complex subunit 13)
- SMAD3 (SMAD family member 3)
- BZW1 (basic leucine zipper and W2 domains 1)
- KRT8 (keratin 8)
- NFAT5 (nuclear factor of activated T cells 5)
- SYNCRIP (synaptotagmin binding cytoplasmic RNA interacting protein)
- CALR (calreticulin)
- APLP2 (amyloid beta precursor like protein 2)
- DYNC1H1 (dynein cytoplasmic 1 heavy chain 1)
- FTH1 (ferritin heavy chain 1)
- EIF4G2 (eukaryotic translation initiation factor 4 gamma 2)
- CSDE1 (cold shock domain containing E1)
- SFPQ (splicing factor proline and glutamine rich)
- RPL3 (ribosomal protein L3)
- DSPP (dentin sialophosphoprotein)
- SRRM2 (serine/arginine repetitive matrix 2)
- MYH9 (myosin heavy chain 9)
- PA2G4 (proliferation-associated 2G4)
- NPM1 (nucleophosmin 1)
- UBR4 (ubiquitin protein ligase E3 component n-recognin 4)
- THRAP3 (thyroid hormone receptor associated protein 3)
- YWHAE (tyrosine 3-monooxygenase/tryptophan 5-monooxygenase activation protein epsilon)
- FBL (fibrillarin rRNA 2'-O-methyltransferase)
- PLIN2 (perilipin 2)
- USP9X (ubiquitin specific peptidase 9 X-linked)
- WWOX (WW domain containing oxidoreductase)
- MACF1 (microtubule actin crosslinking factor 1)
- DIAPH1 (diaphanous related formin 1)
- CCT6A (chaperonin containing TCP1 subunit 6A)
- ITPRID2 (ITPR interacting domain containing 2)
- RALY (RALY heterogeneous nuclear ribonucleoprotein)
- YWHAG (tyrosine 3-monooxygenase/tryptophan 5-monooxygenase activation protein gamma)
- ROCK2 (Rho associated coiled-coil containing protein kinase 2)
- KLF5 (KLF transcription factor 5)
- CTNNB1 (catenin beta 1)
- VIM (vimentin)
- PABPC1 (poly(A) binding protein cytoplasmic 1)
- SAMD4A (sterile alpha motif domain containing 4A)
- TPM4 (tropomyosin 4)
- RPS4X (ribosomal protein S4 X-linked)
- EIF4G1 (eukaryotic translation initiation factor 4 gamma 1)
- ITPR3 (inositol 1,4,5-trisphosphate receptor type 3)
- ANXA3 (annexin A3)
- SPTBN1 (spectrin beta, non-erythrocytic 1)
- CEMIP (cell migration inducing hyaluronidase 1)
- SMC1A (structural maintenance of chromosomes 1A)
- RBBP7 (RB binding protein 7, chromatin remodeling factor)
- DDX5 (DEAD-box helicase 5)
- EIF5AL1 (eukaryotic translation initiation factor 5A like 1)
- PRKAR1A (protein kinase cAMP-dependent type I regulatory subunit alpha)
- MTCL1 (microtubule crosslinking factor 1)
- GNB1 (G protein subunit beta 1)
- SQSTM1 (sequestosome 1)
- TPM3 (tropomyosin 3)
- EIF3A (eukaryotic translation initiation factor 3 subunit A)
- JUN (Jun proto-oncogene, AP-1 transcription factor subunit)
- TMSB4X (thymosin beta 4 X-linked)
- GLI3 (GLI family zinc finger 3)
- FLNA (filamin A)
- ZBTB38 (zinc finger and BTB domain containing 38)
- HIVEP2 (HIVEP zinc finger 2)

Decreased expression (100):
ROBO2 GAPDH RPS6 PDE4D SLC2A3 NAV2 SDK1 GBE1 ATXN1 DIAPH3 RBM39 SBF2 CDKAL1 TAS2R14 RPS24 HMGA1 MBD5 ESYT2 OXR1 RPS2 ANKRD10 LUC7L3 NKTR ANLN AP3B1
PCCA OSBPL3 THOC2 MORF4L2 NUFIP2 MAML2 KMT2C NF1 TBC1D22A GOLGA4 RPS13 SETD5 BRWD3 COG5 USP34 ZCCHC7 CDK8 HNRNPA2B1 ZMYND8 TAF1D SKAP1 SMC4 ACTR2 TRPC4AP VGLL4
RUNX1 ROBO1 MYO1D SNX14 ZNF292 MGAT5 ANK3 WDFY2 PROX1 ITPR2 KMT2E MARK3 SCAF11 CELF1 HDAC8 CDH13 NCOR1 FNIP1 KIAA1958 ZDHHC20 RPL26 WSB1 ARID4B PHF21A AKAP9
NDRG1 GOLT1B SLC38A2 PPP2R5C MIS18BP1 PPP2R2A AGAP1 JMJD1C TRIO PPFIBP1 ANKHD1 ZBTB20 RPL35A AP2B1 RPLP2 NIPSNAP2 RPS25 RPL19 RPL38 YEATS2 CALM2 RPS21 LRCH3 RPL28 RPL32
